Gene set: EP400 SHRNA MKL1 HUMAN GSE69876 RNASEQ
Species: Homo sapiens
Database: Enrichr library TF Perturbations Followed by Expression
Study: GSE69876
Set type: genes differentially expressed after knockdown, knockout, mutation or overexpression of the named gene
Resource: http://www.ncbi.nlm.nih.gov/geo/

Up-regulated or higher (257):
ABLIM1, ACE, ADGRB2, ADGRF5, ADORA1, AGO2, AMOTL2, ANKEF1, AP2B1, AP3D1, ARF3, ARHGAP23, ARHGEF7, ARHGEF9, ARL6IP1, ASF1B, ATP1A1, AVIL, BAHCC1, BCL2L1, BLCAP, BMF, BRD2, CADM3, CALCB,
CALM2, CARHSP1, CASZ1, CBLN2, CCN2, CCNI, CCP110, CDKN1A, CDKN1C, CHGA, CIRBP, CLDN9, CLIC4, CMIP, CNIH2, CNN3, CNTN2, COL8A1, CPNE6, CTNNB1, CUEDC1, CYB5R1, DAAM1, DAB2IP, DACT1,
DLX3, DNAH17, DPYSL5, DRGX, EEF1A2, EEF1D, EEF2, EEF2K, EIF3F, EIF4B, EIF4EBP2, ELAVL2, ENAH, EPB41, EPHX1, FNDC5, FOXO6, FRY, FTH1, GDE1, GIT1, GLUL, GNS, GPR156, GRIK3,
HDAC5, HIP1, HIPK3, HMGCS1, HPCAL1, HSPH1, HTATSF1, HYCC1, ID1, ID2, ID3, ID4, IFI6, IGFBP2, IGFBP5, INA, IPO13, KCNH6, KIF19, KIF21A, KLF13, KMT2C, KRT17, KRT20, KRT8,
KSR1, LDB3, LDLRAP1, LGR6, LHX3, LIMCH1, LMNA, LMO4, LONRF2, LRPPRC, MAFB, MAP2K3, MED13, MEF2A, METAP1, METAP2, MICAL2, MMP11, MT-CO2, MT-ND1, MT-ND2, MT-ND4, MT-ND5, MT-ND6, MTHFD2,
MYO10, MYO1B, MYO6, NBPF20, NEFM, NHERF1, NHSL3, NISCH, NOP53, NPTX1, NPTX2, OSBPL7, PABPC1, PADI2, PCBP2, PCDH9, PDE7A, PDXP, PDZD8, PEPD, PITX1, PKM, PKMYT1, PNMA1, POLR2A,
PPM1E, PPP2R1A, PPP2R2C, PRKCA, PRR5, PRXL2A, RAB3B, RACK1, RAPGEF1, RAVER2, RBFOX1, RBM24, RIMS3, RMND5A, RNF182, RPL10A, RPL11, RPL13A, RPL17, RPL18, RPL18A, RPL21, RPL23, RPL23A, RPL26,
RPL27, RPL28, RPL3, RPL31, RPL32, RPL37, RPL37A, RPL38, RPL4, RPL5, RPL6, RPL7, RPL7A, RPL8, RPL9, RPL9P8, RPLP0, RPLP1, RPLP2, RPS10, RPS11, RPS13, RPS15, RPS16, RPS17,
RPS18, RPS19, RPS2, RPS20, RPS23, RPS25, RPS27, RPS29, RPS3, RPS3A, RPS4X, RPS6, RPS7, RPS8, RPSA, RTN4, SCD5, SCG5, SCGB1D1, SDC3, SEC14L1, SEL1L3, SEMA6B, SH3RF1, SHTN1,
SINHCAFP3, SLBP, SMARCD2, SNAP25, SOWAHA, SRGAP1, SRRM2, SSTR2, SSX2IP, STAT3, SV2C, SYNPO, SYT13, TANC2, TFDP1, THBS1, TMBIM6, TMCC2, TMEM63B, TMX4, TNC, TOM1L2, TPD52, TPT1, TUFT1,
UBASH3B, UBC, USH2A, VASH2, YWHAB, ZNF385A, ZPR1

Down-regulated or lower (343):
SIGMAR1, MYL6, EIF4A1, SREBF1, EIF4G1, FADS2, NDUFS5, ILF3, GDI1, GAPDH, BEX3, PAICS, TRA2B, SERF2, ARPP19, LPGAT1, HNRNPR, ANP32A, ATXN7L3B, SLC25A6, TTYH3, CDC42, PRDX2, CSDE1, MAZ,
SMARCC1, RPL15, LRRC59, SERBP1, DNM1, TCP1, MARCKSL1, H2AZ1, MCMBP, GNAS, PTBP1, DAZAP1, POU4F1, STMN1, LAPTM4A, EIF5, NME2, HNRNPA1, TMOD2, SYNCRIP, SINHCAF, TOP2B, HNRNPAB, ILF2, OS9,
ATP9A, HNRNPU, BMP7, YWHAE, BTG2, YBX1, ATP5F1B, HSPA2, SGCG, MYO15A, PDS5A, YWHAZ, PPIA, PPP1R14B, TARDBP, MCM4, JPT1, MKI67, TPR, HNRNPH1, MARCKS, KIF1A, MORF4L2, SRSF1, PACSIN2,
CA9, ELAVL3, TUBB2A, DDX3X, HEPACAM2, SUMO2, TMPO, DDB1, HNRNPD, CCT3, RRM1, DSTN, HDAC2, HNRNPH3, RBMX, PEG10, HSPD1, ZNF146, SREBF2, SEPTIN11, TMSB10, SNRNP200, HNRNPA3, HNRNPK, SLC22A5,
SCNN1A, HNRNPC, ALDOA, XPO1, RBM3, ENO1, DHX9, APP, RCOR2, ISLR2, PDIA6, SEMA6A, ACTG1, ITGB1, HSP90AB1, SELENOI, TCF7L1, EIF5B, IQGAP1, NONO, DBN1, INSM1, ACTR2, MAT2A, CANX,
HINT1, PDAP1, TPX2, HSP90AA1, LDHB, U2AF2, TOMM20, HSPA8, GINS2, MYH10, GTF2I, CALM3, HMGN2, RPL41, SRSF11, MAP4K4, FUS, SLC43A3, PRDX1, HNRNPDL, FKBP4, HMGA1, SLC4A7, APEX1, COXFA4,
TPM1, TCERG1, UHRF1, MT-ATP6, SFPQ, CFL1, ANP32B, SERINC2, PABPN1, MT-CO3, IDH2, BAZ1B, SMC2, NUP210, PFN1, CBFA2T2, SPOCK1, POMZP3, SMARCA4, XRCC5, ATAD2, EIF5A, ACLY, UBB, CDK4,
DDX39A, HLA-B, MYCL, AFF4, HNRNPA2B1, MACROH2A2, CDC50A, MAPT, WASF2, ESRP1, ABCA2, REC8, DHTKD1, SRSF3, H3-3B, FLNA, SYN2, EIF3C, PPP3R1, TPM3, SOX4, RCC2, GPD2, SRSF2, NFIA,
CKB, UQCRH, PHGDH, PRC1, EPCAM, TNPO1, ATP2A2, HNRNPM, SEPTIN3, DDR1, CDK2AP1, RMRP, HNRNPA0, HLA-C, MATR3, ATOH1, COL9A2, SMARCE1, UHMK1, CAPRIN1, IGHG1, EEF1A1, HSPA9, PGK1, TUBA1A,
ACIN1, ALYREF, ASPM, MT-CO1, NUCLEOLIN, TMEM123, SSRP1, MACROH2A1, YWHAQ, RNF20, HDGF, MTCH1, TUBA1B, ZNF664, ARHGDIA, TPM4, CCT8, DDX5, KDM1A, B4GALNT3, SH3PXD2A, HMGN1, HSPB1, MEST, ATF5,
UBFD1, ZFP91, CD63, HSBP1, HMGB1, XRCC6, ARCN1, IVNS1ABP, P4HB, HSP90B1, SET, NOLC1, CBX5, TPI1, TAGLN2, CYB5R3, MAL2, DNAJA1, INPPL1, NFIB, SEPTIN6, S100A9, PEG3, MTRNR2L12, MCM7,
ADRA2B, HYOU1, ARPC1A, PNN, CORO1C, GANAB, CALR, KPNB1, HNRNPL, SNRPB, H1-10, CDC42BPG, NSD2, AHSA1, ATP8B2, CCT6A, PYCR1, TMED10, SUN2, DCAF7, TUBB4B, RBM12, PHB2, CCT5, NUDT3,
H3-3A, HES6, ATP6V1G1, PA2G4, LMNB1, MTA2, LMNB2, KPNA6, CKAP5, NUMA1, EIF2S3, UBA1, CENPF, HSPA5, RABL6, PGAM4, AMOTL1, ACTB, TMED2, UBTF, KIF5C, SYNM, PDIA3, HNRNPUL1, EP400,
CALM1, TFRC, RBBP4, PCP4, NASP, KIF26A, AGPAT2, STIP1, SRSF4, SRP9, TOP2A, PTMA, RAN, HMGB2, LUC7L3, PRKDC, H1-0, MSC
